Gene set: BRD-K61033289_15-Deoxy-?12,14-prostaglandin J2_RMUGS_6.0_h_10.0_um
Species: Homo sapiens
Database: Harmonizome dataset LINCS L1000 CMAP Signatures of Differentially Expressed Genes for Small Molecules
Set type: small molecule perturbation
Association: gene-small molecule associations by differential expression of gene following small molecule perturbation
Measurement: gene expression by L1000 assay

Increased expression (52):
- PLA2G4A (phospholipase A2 group IVA)
- CA2 (carbonic anhydrase 2)
- MEF2C (myocyte enhancer factor 2C)
- COL11A1 (collagen type XI alpha 1 chain)
- MXRA5 (matrix remodeling associated 5)
- SC5D (sterol-C5-desaturase)
- CHAC1 (ChaC glutathione specific gamma-glutamylcyclotransferase 1)
- LTBP2 (latent transforming growth factor beta binding protein 2)
- ROBO1 (roundabout guidance receptor 1)
- AKR1C3 (aldo-keto reductase family 1 member C3)
- HSPD1 (heat shock protein family D (Hsp60) member 1)
- XIST (X inactive specific transcript)
- CPE (carboxypeptidase E)
- HMOX1 (heme oxygenase 1)
- ETS2 (ETS proto-oncogene 2, transcription factor)
- TXNRD1 (thioredoxin reductase 1)
- YWHAE (tyrosine 3-monooxygenase/tryptophan 5-monooxygenase activation protein epsilon)
- ACD (ACD shelterin complex subunit and telomerase recruitment factor)
- HMGCS1 (3-hydroxy-3-methylglutaryl-CoA synthase 1)
- STS (steroid sulfatase)
- ENOPH1 (enolase-phosphatase 1)
- CDK14 (cyclin dependent kinase 14)
- CNN3 (calponin 3)
- FGFR3 (fibroblast growth factor receptor 3)
- MEF2A (myocyte enhancer factor 2A)
- CD55 (CD55 molecule (Cromer blood group))
- CD99 (CD99 molecule (Xg blood group))
- GCLM (glutamate-cysteine ligase modifier subunit)
- TRIB3 (tribbles pseudokinase 3)
- 1060P11.3
- CHST15 (carbohydrate sulfotransferase 15)
- BIRC3 (baculoviral IAP repeat containing 3)
- PAPSS2 (3'-phosphoadenosine 5'-phosphosulfate synthase 2)
- VPS72 (vacuolar protein sorting 72 homolog)
- ATP6V1C1 (ATPase H+ transporting V1 subunit C1)
- PPP1R3C (protein phosphatase 1 regulatory subunit 3C)
- PTPN13 (protein tyrosine phosphatase non-receptor type 13)
- RHOBTB3 (Rho related BTB domain containing 3)
- BEX4 (brain expressed X-linked 4)
- FHOD3 (formin homology 2 domain containing 3)
- SPRED2 (sprouty related EVH1 domain containing 2)
- KRT19 (keratin 19)
- ID3 (inhibitor of DNA binding 3)
- SERPINF1 (serpin family F member 1)
- SULF1 (sulfatase 1)
- FOXF2 (forkhead box F2)
- HSPA8 (heat shock protein family A (Hsp70) member 8)
- OLFM1 (olfactomedin 1)
- ALDH5A1 (aldehyde dehydrogenase 5 family member A1)
- PDE2A (phosphodiesterase 2A)
- NQO2 (N-ribosyldihydronicotinamide:quinone dehydrogenase 2)
- HTATIP2 (HIV-1 Tat interactive protein 2)

Decreased expression (34):
GSN, ITGA7, RPS4Y1, MAGED1, DACH1, C2CD5, CDKN1C, PLCB4, QSOX1, PTX3, CSRP1, NMT2, QDPR, SFRP1, PTGDS, ETNK1, TFF3, HDGFL3, BASP1, TCN1, DDX3Y, LGR5, ARID4B, GOLGA8H, GOLGA8A,
LTF, PHYH, OLFM4, DRC9, PLAAT3, NUP98, CTSC, PLEKHB1, PUF60
